Organism: Homo sapiens
Source: Enrichr library Gene Perturbations from GEO
Set type: genes differentially expressed after knockdown, knockout, mutation or overexpression of the named gene
Resource: http://www.ncbi.nlm.nih.gov/geo/

Up-regulated or higher (137):
- ABCC6 (ATP binding cassette subfamily C member 6)
- ADM (adrenomedullin)
- AFG3L2 (AFG3 like matrix AAA peptidase subunit 2)
- AHRR (aryl hydrocarbon receptor repressor)
- ALG9 (ALG9 alpha-1,2-mannosyltransferase)
- AMPD2 (adenosine monophosphate deaminase 2)
- ANKRD46 (ankyrin repeat domain 46)
- ATG2A (autophagy related 2A)
- ATP6V0C (ATPase H+ transporting V0 subunit c)
- AVIL (advillin)
- BCL9L (BCL9 like)
- CBLN2 (cerebellin 2 precursor)
- CCDC102A (coiled-coil domain containing 102A)
- CDC25B (cell division cycle 25B)
- COG7 (component of oligomeric golgi complex 7)
- CSRNP1 (cysteine and serine rich nuclear protein 1)
- DCP1A (decapping mRNA 1A)
- DHCR24 (24-dehydrocholesterol reductase)
- DUS1L (dihydrouridine synthase 1 like)
- EFNA1 (ephrin A1)
- EHD1 (EH domain containing 1)
- ELL3 (elongation factor for RNA polymerase II 3)
- ELOVL7 (ELOVL fatty acid elongase 7)
- EMSY (EMSY transcriptional repressor, BRCA2 interacting)
- FDPS (farnesyl diphosphate synthase)
- FLJ45513 (uncharacterized LOC729220)
- FZD2 (frizzled class receptor 2)
- GABPB2 (GA binding protein transcription factor subunit beta 2)
- GINS1 (GINS complex subunit 1)
- GINS3 (GINS complex subunit 3)
- GLIS2 (GLIS family zinc finger 2)
- GNAI2 (G protein subunit alpha i2)
- H1-2 (H1.2 linker histone, cluster member)
- H2BC4 (H2B clustered histone 4)
- H2BC8 (H2B clustered histone 8)
- H3C10 (H3 clustered histone 10)
- HAUS8 (HAUS augmin like complex subunit 8)
- HMOX1 (heme oxygenase 1)
- HOXB5 (homeobox B5)
- HOXC8 (homeobox C8)
- HSD17B10 (hydroxysteroid 17-beta dehydrogenase 10)
- HTT (huntingtin)
- ICAM4 (intercellular adhesion molecule 4 (Landsteiner-Wiener blood group))
- ID2 (inhibitor of DNA binding 2)
- ID2B (inhibitor of DNA binding 2B (pseudogene))
- IFI30 (IFI30 lysosomal thiol reductase)
- IFI35 (interferon induced protein 35)
- IFIT1 (interferon induced protein with tetratricopeptide repeats 1)
- INSIG1 (insulin induced gene 1)
- IPO9 (importin 9)
- ITPKA (inositol-trisphosphate 3-kinase A)
- KBTBD7 (kelch repeat and BTB domain containing 7)
- KBTBD8 (kelch repeat and BTB domain containing 8)
- LGALS3BP (galectin 3 binding protein)
- LIN7B (lin-7 cell polarity scaffold B)
- LOC100131053
- LOC100505656
- LOC100505712
- LOC100506076 (uncharacterized LOC100506076)
- LOC100506922
- LOC100506979
- LOC100507165
- LOC101927305
- MAML1 (mastermind like transcriptional coactivator 1)
- MAP3K21 (mitogen-activated protein kinase kinase kinase 21)
- MBOAT1 (membrane bound glycerophospholipid O-acyltransferase 1)
- MC1R (melanocortin 1 receptor)
- MED24 (mediator complex subunit 24)
- MIGA1 (mitoguardin 1)
- NECTIN2 (nectin cell adhesion molecule 2)
- NEU1 (neuraminidase 1)
- NFKBIA (NFKB inhibitor alpha)
- NHEJ1 (non-homologous end joining factor 1)
- NKX3-2 (NK3 homeobox 2)
- NR1H3 (nuclear receptor subfamily 1 group H member 3)
- NUAK1 (NUAK family kinase 1)
- NUAK2 (NUAK family kinase 2)
- NUDT19 (nudix hydrolase 19)
- OSR2 (odd-skipped related transciption factor 2)
- PCDHB10 (protocadherin beta 10)
- PCED1B (PC-esterase domain containing 1B)
- PCYOX1 (prenylcysteine oxidase 1)
- PIERCE1 (piercer of microtubule wall 1)
- PIP5K1C (phosphatidylinositol-4-phosphate 5-kinase type 1 gamma)
- PLPPR2 (phospholipid phosphatase related 2)
- PLSCR4 (phospholipid scramblase 4)
- PPP6C (protein phosphatase 6 catalytic subunit)
- PRRT3 (proline rich transmembrane protein 3)
- RILPL2 (Rab interacting lysosomal protein like 2)
- RNF111 (ring finger protein 111)
- RNF149 (ring finger protein 149)
- RUSC1-AS1 (RUSC1 antisense RNA 1)
- SALL3 (spalt like transcription factor 3)
- SDHAF2 (succinate dehydrogenase complex assembly factor 2)
- SETD1B (SET domain containing 1B, histone lysine methyltransferase)
- SH3GL1 (SH3 domain containing GRB2 like 1, endophilin A2)
- SKIDA1 (SKI/DACH domain containing 1)
- SLC12A5 (solute carrier family 12 member 5)
- SLC16A2 (solute carrier family 16 member 2)
- SLC26A6 (solute carrier family 26 member 6)
- SLC43A2 (solute carrier family 43 member 2)
- SLC6A16 (solute carrier family 6 member 16)
- SLITRK5 (SLIT and NTRK like family member 5)
- SMAD7 (SMAD family member 7)
- SNX15 (sorting nexin 15)
- SQSTM1 (sequestosome 1)
- TBC1D13 (TBC1 domain family member 13)
- TBC1D17 (TBC1 domain family member 17)
- TEAD3 (TEA domain transcription factor 3)
- TET1 (tet methylcytosine dioxygenase 1)
- TGFBI (transforming growth factor beta induced)
- TGFBR3 (transforming growth factor beta receptor 3)
- TGIF2 (TGFB induced factor homeobox 2)
- TMEM150A (transmembrane protein 150A)
- TMEM183A (transmembrane protein 183A)
- TMEM216 (transmembrane protein 216)
- TMEM33 (transmembrane protein 33)
- TMEM38A (transmembrane protein 38A)
- TNFAIP3 (TNF alpha induced protein 3)
- TRIM16 (tripartite motif containing 16)
- TRIM6 (tripartite motif containing 6)
- TRIM74 (tripartite motif containing 74)
- TRPV1 (transient receptor potential cation channel subfamily V member 1)
- UAP1L1 (UDP-N-acetylglucosamine pyrophosphorylase 1 like 1)
- ZFHX4-AS1 (ZFHX4 antisense RNA 1)
- ZNF137P (zinc finger protein 137, pseudogene)
- ZNF230 (zinc finger protein 230)
- ZNF346 (zinc finger protein 346)
- ZNF432 (zinc finger protein 432)
- ZNF570 (zinc finger protein 570)
- ZNF581 (zinc finger protein 581)
- ZNF652 (zinc finger protein 652)
- ZNF708 (zinc finger protein 708)
- ZNF738 (zinc finger protein 738)
- ZNF782 (zinc finger protein 782)
- ZNFX1 (zinc finger NFX1-type containing 1)
- ZXDA (zinc finger X-linked duplicated A)

Down-regulated or lower (463):
AAMP, ABCA3, ACBD6, ACOX2, ADCK2, ADD3, ADTRP, AK4, AKIRIN1, ALDH1L2, ALDH6A1, AMN1, ANKRD11, ANKRD20A5P, ANKRD55, AOX1, AP1S2, AP1S3, AP3M1, APBA2, ARFRP1, ARG2, ARHGEF2, ARL14, ARL6,
ARL8B, ARLN, ASL, ASS1, ATG10, ATP13A2, ATP1B1, ATP6AP1, ATP6V0E2-AS1, ATP6V1E2, BAD, BATF3, BCAT1, BCL2L2, BEX5, BICD2, BLID, BLMH, BMAL2, BOLA2, BRCC3, BTBD1, C11orf65, C11orf71, C17orf100,
C19orf25, C4orf46, C5, CA11, CAMK2D, CAPNS1, CCDC181, CCM2, CCNA1, CCNE1, CD163L1, CD55, CD59, CDC42EP3, CDCP1, CDS2, CEBPB, CEBPG, CEMIP2, CEP19, CERS2, CFAP20DC, CFAP263, CHAC1, CHAF1B,
CHGB, CHKB-DT, CHRNA7, CHST15, CLDN1, CLMN, CMTM7, CNIH3, CNRIP1, COA4, COL13A1, COMTD1, COP1, COPG1, COQ2, CORO1C, CPD, CREB3L4, CRH, CYREN, DACT1, DDIT3, DDIT4, DEMA1, DENND1A,
DEPDC1, DHX38, DHX8, DISP2, DLEU1, DLG5, DLGAP1-AS2, DNAL4, DNTTIP1, DOLPP1, DPM2, DPYSL3, DRAP1, DSG2, DSTYK, DTD2, DUSP6, EGR1, EIF2S1, EIF3A, EIF4E2, ELF4, EMP1, ENHO, EOLA1,
EOMES, EXOC3-AS1, FADS1, FAM169A, FAM225A, FAM86B1, FANCE, FBXL19, FBXO25, FBXO43, FBXW4, FDXR, FECH, FGF12, FGF14-AS2, FHOD3, FKBP1B, FKBP2, FLJ42351, FLNB, FOSL1, FUT8-AS1, G0S2, GADD45A, GARS1,
GATD3, GCDH, GIPC1, GJA1, GLIPR2, GLIS3, GLTP, GMFB, GNL2, GOT1, GPAT3, GPCPD1, GPR160, GPRC5A, GRAMD1C, GSKIP, GTF3C6, H2AZ2, HAX1, HDAC10, HDDC3, HDHD2, HEG1, HIPK2, HK1,
HK2, HMMR, HOMER1, HOXA5, HPCAL1, HSD17B6, IFNAR1, IL13RA2, IL31RA, ILF2, ILF3-DT, INAFM2, IP6K1, IRAK4, ISG20, ITGA10, ITGA4, JDP2, JUN, KDM5A, KDM7A, KIAA1191, KIF5C, KISS1R, KRT15,
KRTAP2-3, LAMB3, LAMC2, LIF, LINC00467, LINC00526, LINC00592, LINC00973, LINC01003, LINC01096, LINC01116, LINC01123, LINC02076, LOC100128737, LOC100132884, LOC100287387, LOC100287696, LOC100288985, LOC100289098, LOC100289361, LOC100505727, LOC100505956, LOC100506100, LOC100506325, LOC100506797,
LOC100507054, LOC100630918, LOC283357, LOC283861, LOC340340, LOC346887, LOC400099, LOC401068, LOC646903, LOC652993, LOC729088, LOC729680, LOH12CR2, LONP1, LOXL1-AS1, LRP11, LRP8, LRRC49, LRRIQ3, LRWD1, LSM1, LSR, LVRN, MAFF, MAGI2,
MAK16, MAP1B, MARCHF3, MARS1, MCM6, MDC1, ME2, MED21, MEGF8, METTL8, MGC12916, MGLL, MIR9-2HG, MMP1, MOB1A, MOCOS, MPP4, MRFAP1L1, MRPL27, MSRA, MSTO1, MTFP1, MTMR4, MXI1, MYDGF,
MYH10, MYH15, MYL12A, MYL12B, MYO1C, NABP1, NAGK, NCBP2AS2, NCOA5, NCR3LG1, NDFIP2, NELFE, NETO2, NFIB, NIBAN1, NME7, NOLC1, NR2C2AP, NR4A2, NRAV, NRIP3, NT5C, NT5E, ODC1, OGFRL1,
OLMALINC, P2RX5, PAG1, PALM2AKAP2, PAQR4, PCK2, PEX11G, PFKFB3, PFN2, PHGDH, PIGA, PIGM, PIGW, PKN1, PLAUR, PLEKHA1, PLEKHG4, PLOD1, PMAIP1, PNPO, POC1A, PODXL, POGLUT3, POLD2, POLR3D,
PRDM13, PRKAR2B, PRNP, PRRX1, PRSS16, PSAT1, PTENP1, PTPN18, PTPRH, PTX3, PXDN, PYCR1, R3HCC1, RAB15, RAB27A, RAB39B, RAB3IP, RAB9A, RABEPK, RAC3, RBFOX2, RBM3, RBM8A, REXO4, RMI1,
RMI2, RNASE4, RNF167, RNF220, RNF32-DT, RPGR, RPL7L1, RUNDC3B, RWDD2B, S100A16, SAMD3, SARS1, SCAND3, SCAP, SCG2, SELENOW, SENP2, SERINC5, SESN2, SGCB, SGPL1, SH3BGRL2, SH3TC2, SHMT2, SIGIRR,
SIGMAR1, SINHCAF, SLC1A4, SLC20A1, SLC39A1, SLC39A11, SLC3A2, SLC41A1, SLC4A7, SLC4A8, SLC7A11, SLC7A5, SLC9A7, SMAGP, SMCO4, SMIM10, SMKR1, SMUG1, SNAP25, SNRNP40, SNX30, SNX6, SOWAHC, SOX9, SPHAR,
SPP1, SS18, ST6GALNAC6, ST8SIA5, STARD7, STC1, STC2, STGC3, STK24, STYK1, SUN3, SWI5, SWSAP1, SYCE3, TALDO1, TBC1D19, TCF4, TEDC1, THAP1, TMBIM1, TMCC3, TMEM127, TMEM141, TMEM158, TMEM17,
TMEM200A, TMEM231, TMEM268, TMEM45A, TNFRSF21, TNIK, TP53I3, TP53TG3B, TRABD2A, TRAM2-AS1, TRIB3, TSPAN6, TSR3, TYRO3, UBE2Q2, UBL7-DT, ULK3, UPP1, UXS1, VAMP8, VAT1L, VGF, VLDLR, VLDLR-AS1, VPS37A,
WDFY1, WDR1, WDR45, YRDC, ZDHHC7, ZEB1-AS1, ZFAND1, ZFP69B, ZNF239, ZNF25, ZNF511, ZNF572, ZNF883

Set: RBP2 KD human GSE41443 sample 1791
Study: GSE41443
